Organism: Homo sapiens
Source: LncRNA2Target, expression changes after lncRNA knockdown or overexpression

Genes that go up (23):
PIP5K1C, MANF, SH3GL1, LRFN3, THBS1, SLC35A2, NIBAN1, ITGA5, HLA-DMA, SOCS2, ADAM19, GLIPR1, ZZEF1, SQOR, ELAPOR1, CTSC, LOC402221, GRAMD2B, SERPIND1, STX1A, HLA-DMB, MYOF, RGS16

Experiment: RMEL3 experiment 287
